# LITAF

Organism: Homo sapiens
Source: Harmonizome dataset CM4AI KOLF21J CRISPRi Gene Perturbation Atlas
Set type: gene perturbation
Association: gene-gene perturbation associations by differential expression of gene A following perturbation of gene B
Measurement: gene expression by RNA-seq

lipopolysaccharide-induced TNF factor. Lipopolysaccharide is a potent stimulator of monocytes and macrophages, causing secretion of tumor necrosis factor-alpha (TNF-alpha) and other inflammatory mediators. This gene encodes lipopolysaccharide-induced TNF-alpha factor, which is a DNA-binding protein and can mediate the TNF-alpha expression by direct binding to the promoter region of the TNF-alpha gene. The transcription of this gene is induced by tumor suppressor p53 and has been implicated in the p53-induced apoptotic pathway. Mutations in this gene cause Charcot-Marie-Tooth disease type 1C (CMT1C) and may be involved in the carcinogenesis of extramammary Paget's disease (EMPD). Multiple alternatively spliced transcript variants have been found for this gene. [provided by RefSeq, Dec 2014] (NCBI Entrez Gene Database, 9516)

Increased expression (245):
PRDM6, ADGRF1, GLRB, COLEC10, GABRB1, PRB2, GDA, ICAM5, PTPRC, RHOJ, LTBP2, HORMAD2, CACNA1S, STOML3, PRR4, SCNN1B, OR2A42, PRRX1, CSP2, KCNK9, SMIM41, HBZ, ETV7, FAM167A, VXN,
LRRTM2, COL20A1, HLF, HEATR9, ADAM32, INHBA, SLC46A2, SLC26A4, SRMS, OR52H1, RASL10A, NR1H4, LOC390937, OR7A17, PLIN4, DCAF4L1, TAS2R1, TNIP3, ANKRD34A, TRPV6, BSX, MS4A15, SLC28A2, DLX4, YY2,
LGI1, RPE65, SIGLEC9, ATG9B, SLC35G5, SOX18, KCNJ1, NCF1, KRT23, CASP4, NOD2, HBA1, CEP295NL, SHE, TMPRSS11F, SPMIP1, SLC2A2, KLB, OR1C1, TMEM40, DOK7, BHLHE41, FAM228A, PARVG, SPATA31G1,
CSAG1, FMO1, VN1R1, IRF2-DT, DUSP13B, TMEM270, DUSP29, AJM1, PLPP4, MATCAP2, TMOD4, DDC, SOHLH1, CNTN3, DYNAP, HNF1B, PCDHB10, RAB44, ACOT1, ATP13A4, EFHB, AVPR1B, DDX43, RAET1G, TCP11L2,
AKAP3, MAGEB3, ZBTB16, ABCB11, GDF6, ZAR1L, TAS1R3, OR2D2, ABHD15, PGA5, ALG10B, TACR2, THPO, NTRK1, TBC1D28, C7orf33, ANKRD53, ITGB7, ITGA10, GAL3ST2, GAGE10, MRLN, RAD21L1, PDCD1LG2, LRRC32,
P2RX7, TBC1D26, CLEC4A, RUFY4, IL12A, GPR50, VWF, CPA5, SMYD1, NOG, LRRK2, GATA5, MUC16, CLEC4E, PEBP4, IL36R, TRIM50, RSPH10B, C2CD4A, SERPINA5, PCDHGB1, GOLGA6B, AQP3, ANKRD20A1, CRYBB2,
ZCCHC12, TIGD3, TEKT5, CAMK2A, MROH8, PCDHGA3, MSANTD1, MYL3, GAD1, KIAA1755, DLX3, ALDH8A1, CNDP1, SGCG, ZNF563, AIPL1, TTC22, TEX29, PNOC, SPINK13, CRYGA, RIIAD1, UBE2NL, SP6, ZNF831,
HMX2, NRSN1, PPP1R27, HIGD1C, ROM1, LAMB3, NAT2, ADRA1B, SNTN, GALNT15, TRPM5, CHRM4, SPDYE2B, GBX2, SHISA3, WFDC13, CD22, IRX1, GALNT5, ANKRD33B, NHSL2, ZNF250, ITPRIP, DNAJB7, CREBRF,
CALCRL, LDHAL6A, CORIN, PIAS4, C16orf96, PLXNB1, RECQL4, TUSC1, UCP2, PATL2, NIT1, MBTD1, AKAP11, TMTC1, CDH26, CA4, CREG2, CYP2C8, FGR, DCLK2, KLF4, MUC19, KIF18A, FCGRT, DDX49,
ATG16L1, TXNRD2, ELF1, NIPSNAP2, ZNF75A, RDH12, CD47, TANC2, CHORDC1, MTO1, HDGFL3, FBXO36, ARSL, LGMN, PTPN12, MICAL1, HNRNPM, PPP1R42, LBR, UHRF2

Decreased expression (115):
TSHR PCDH9 CCDC33 STKLD1 LBP KCNH5 SCN2A GPR162 SLC30A10 RP1L1 ZNF324B ZNF503 CELA2B UQCRB CRB1 CYP26A1 KDM6B SFXN3 ASB14 SLC16A6 AIFM3 LMO1 CCDC63 PCDHA4 TMEM102
METTL25 FYB2 SRCIN1 SPATC1 ABHD18 ZBTB7C IGSF22 EIF4B ANGPTL8 MRFAP1L2 KRT222 KCNAB3 SEMG1 CLK2 LYSMD1 VILL PRKCG TTC29 NIBAN3 MATR3 PTMA ZSCAN29 CCDC51 SLC52A3 STAC3
MPP1 USPL1 CSF2RA C19orf84 DDX47 FBXO27 DNAI3 ARRDC4 FSAF1 DSEL EIF4A3 MAN2A2 EIF4E FXYD1 SERF1B GHR SLFN5 RPL28 TAFA1 IKZF1 FBXO38 ZNF540 HMGB2 EMID1 EEF1B2
RPL10 LNPEP RPLP1 ANKRD13B NBPF9 ALDOC LITAF DPM2 RNF168 HNRNPD ZFPM1 HNRNPA3 SELENOW RBM39 ODC1 B4GAT1-DT SLC13A5 PCYT2 LEPR FANCD2 FPGS RPL37 PRDX1 RBBP7 TAFAZZIN
PRNP MCOLN2 RPL6 MACIR PRPF6 DLC1 MOB1A RGS6 GALK1 EPHA1 WDR90 SMAP1 KIF3B AXIN1 HMGB1
